# M6A Endogenous Retrovirus Transcripts GSE145309 2

Organism: Mus musculus
Source: Enrichr library RNAseq Automatic GEO Signatures Mouse
Set type: genes differentially expressed between conditions of a GEO RNA-seq study

Up-regulated or higher (250):
Rragd, Hs6st1, Obi1, Dmrt1, Zfp978, Igf2r, Bahcc1, Slc28a1, Ido2, Umps, Ly6a, Cdc42ep5, Dppa3, Trak1, Gm10330, Nlrp4a, Prickle1, Actg1, Nefl, Chrna4, Polr1g, Zfp975, Tgfbr3, Ptch1, Tmem117,
Gsto1, Prrt3, Tasor2, Pdgfc, Zfp981, Fbln1, Lrrn2, BC067074, Atp2b4, Ephx2, Zfp600, Ezr, Itgb5, Zfp988, Zfp229, Xlr3c, Trim26, Gldc, Gm13147, Dsg2, Rhox2a, Eddm13, Gprc5c, Cadps2, Galnt12,
Tulp4, Styxl2, 2510009E07Rik, Zdhhc9, Grsf1, Zcchc3, Aspa, Ptpn14, Plcl2, Gtsf1l, Patz1, Spata13, Rtl8c, Rbm47, Serpinb6c, Ccn1, Lpl, Kyat3, Tnfrsf19, Sulf1, Zfp534, Gm13230, Aass, Zfp268, Cadm4,
Plekhm3, Pnma6e, Zfp980, Ythdf2, Sesn3, Jaml, Ccdc136, C130073F10Rik, Stmn3, Zyg11b, Dnmt3b, F2r, Tdrp, Igf2bp2, Pfkm, Zfp125, Vcan, Map3k8, Tpd52l1, Casp8, Aox3, Mcf2, Fetub, Mbd1, Mbp,
Steap3, Lrrk1, Ajuba, Notum, Gpat2, Gm3973, Ptprj, Arhgef26, Uhrf2, Lpcat1, Mmrn2, Cd38, Zfpm2, Sdk2, Nlrp9b, Exo1, Zbtb10, Snx18, Apol6, Tex2, Septin8, Cbr3, Kank4, Zfp985, Mep1b,
Ermp1, Cd55, Zfp989, Mok, Fbxl12, 1700030C10Rik, Auts2, Cyp2b23, Sh3d19, B4galt1, Coa7, Zfp951, Six4, Lhfpl2, Rpl39l, Col2a1, Sall3, Gad1, Uba1y, Tcf12, Cachd1, 5730507C01Rik, Phldb2, Lef1, Zfp553,
Cdhr1, Prr14, Dglucy, Six1, Sash3, Btla, Eya1, Zfp997, Mfsd1, Lxn, Cdx2, Rnf144b, Tpst2, Slc27a2, Glis3, 2610524H06Rik, Ap3b2, Zfp977, Mpped2, Mgat5, Zscan5b, Cep57l1, Lima1, Prdx6, Shroom3,
Acer2, Tex19.1, Cnga4, Ptprg, Tnni1, Rab38, Exosc4, Pop1, Kcnk1, Tdrd12, Ttll4, Nlrp4c, Rpe, Rab34, Xlr3b, En2, Grb10, Scarb2, Cdo1, Efnb1, Bag3, Dnd1, Echdc2, Lclat1, Notch1,
Fst, Bace1, Myo10, Pttg1, Meis2, Cd24a, Slc30a10, Ccnd1, Asb8, Mrpl43, Nol4l, Nefm, Dmgdh, Adgrg6, Rgma, Gm14444, P2rx7, Parm1, Klhl22, Tenm4, Bach2, Bhmt, Aurkc, Nfkbia, Zbtb38,
Hck, Cbr1, Lipc, Fam53b, Dazl, Zfp993, Cpxm1, Ptch2, Skp2, Rex2, Mgat3, Zfp809, Plekhg1, Cdyl2, Serpinb9b, Ntn1, Gng2, Adrb3, Pls3, Plekhb2, Jmy, Hunk, Tk1, Zfp936, Tbc1d13

Down-regulated or lower (250):
A2m Acacb Acad10 Acap1 Adam23 Adgre5 Adgrl1 Aire Aldh1l1 Aldh9a1 Ankrd26 Anxa5 Arhgap45 Arhgef25 Arl6ip5 Armcx2 Arrdc2 Ascc1 Atp1b2 Atp2a3 Atp6v0e2 B4galnt3 B4galnt4 Bcam Bet1
Bhlhe40 Bid Bms1 Bpgm Braf Brk1 Bst2 C2cd5 Calu Capg Caprin2 Capza2 Card10 Cavin1 Cd9 Cdc25b Cdk1 Cers4 Chmp3 Cldn4 Cmas Cnn2 Copg2 Coxfa4 Coxfa4l2
Creld1 Cripto Cyba Dcbld1 Ddit4 Ddx21 Ddx50 Dera Dnmt3l Dusp3 Ece1 Eif4g3 Emp1 Eno2 Eogt Epha1 Ergic2 Etv4 Ezh2 Fads6 Fah Fam234b Fcho1 Fgf10 Fhl1
Flot2 Foxm1 Foxred2 Frmd4b Gadd45a Gcfc2 Gjb5 Glipr2 Cycs Gprc5a Grb7 Grhl3 Grid2 Grin1 Hebp1 Herpud1 Hibadh Hk2 Hmox1 Hook2 Ifit1bl2 Ift122 Ints13 Isy1 Itga3
Jak3 Kbtbd11 Kif21b Kifc3 Kras Krt42 Krt8 Lck Lefty2 Lemd1 Lrp1 Lsm8 Lsr Lss Ltbp4 M6pr Macroh2a2 Mad2l1 Manba Mapkapk3 Mapt Marcks Mest Mgst3 Mical3
Misp Mmp14 Mob1a Msmo1 Psap Mthfd2 Mtmr14 Mtpn Mturn Mvd Nae1 Nagk Ncapd2 Ndrg1 Nfu1 Nmnat2 Nodal Nos1 Nova2 Nt5dc2 Nupr1 Ogg1 Optn P4ha1 Padi2
Padi4 Pald1 Palm3 Parvb Pcolce2 Pcyox1 Pde9a Pex26 Pfkp Ggt1 Phf14 Pi4k2b Pianp Pimreg Plekha8 Plxdc1 Pofut2 Pole4 Polr1a Ppa1 Ptgs1 Ptms Tns1 Rab6b Rab7
Rad23a Rasgrp2 Rassf3 Reep6 Rhno1 Rhou Rhox5 Rtkn2 S100a10 Sar1a Sec61a1 Sem1 Sema4f Sema5b Septin10 Serinc1 Setd5 Sft2d2 Skap2 Slc11a1 Slc16a3 Slc25a13 Slc29a3 Slc2a3 Slc39a14
Slc41a3 Slc6a6 Slc7a7 Smad9 Smarca1 Smim10l1 Snd1 Snhg11 Snrnp27 Socs3 Spry2 Spry4 Sri Stat2 Steap2 Stx2 Suclg1 Suclg2 Tafa4 Tagln2 Tax1bp1 Tbc1d32 Tdgf1-ps1 Tead4 Tex261
Tgm2 Tigar Tm7sf3 Tmem209 Tmem237 Tmsb4x Tnpo3 Tom1l1 Tpm4 Tprkb Trh Trib3 Trnt1 Trp53i11 Tspan15 Ttyh3 Tulp3 Uba3 Uchl1 Upp1 Vegfa Zc3hc1 Zfp239 Zhx1 Zyx

Study: GSE145309
